Organism: Homo sapiens
Source: Harmonizome dataset CMAP Signatures of Differentially Expressed Genes for Small Molecules
Set type: small molecule perturbation
Association: gene-small molecule associations by differential expression of gene following small molecule perturbation
Measurement: gene expression by microarray

Increased expression (98):
ZNF646, PER1, PDK4, RERE, CCL19, GABRQ, TMCC2, RUNX1, MYCL, LY6G6C, NF1, ELF5, STUM, DKFZP434C153, CHAT, AOC3, NRXN3, IFITM1, PADI3, MBD2, ZFP64, IL25, NR4A1, CD70, MEGF6,
FKRP, ARG1, LATS1, SERHL2, ERG, ZNF175, FLRT1, CXCL9, MGAT3, BRINP2, ACSL5, BLVRA, GRIP2, HYAL3, MRTFA, PBXIP1, CSF1, CPSF1, ZNF37BP, USP2, EDA, OAS1, RBBP9, MTCL2, ZZEF1,
DUSP13B, SULT4A1, IFNA14, MAPK8IP3, TP63, TBX3, CD2, NDRG2, SLC12A3, CLBA1, SHISAL1, IFIT1, CEACAM3, GNAO1, PEG10, IFI27, TNPO2, BIN1, ZNF230, GDPD2, WTAP, KIR3DX1, NRTN, KHSRP, HNMT,
PCDH1, GNAT3, SEMA6A, TMPRSS2, ZNF518A, HHLA1, FBLN1, GRM1, IFI6, CHRNA2, KCNJ1, WSCD1, RASL10A, LBP, C1orf54, TTC38, CASP2, DAPK2, H2BC15, NPY6RP, CACNA1I, CEP43, PTGDR2

Decreased expression (96):
PLEKHA6, UPK3B, OR1D2, RNF125, SLC43A1, BCO1, CCNL2, CD3D, NME5, RNF208, KLRG1, CDK3, VWA1, GUCY1B2, LONRF3, TAB1, MRNIP, SEMA4A, ZBTB22, MTMR11, SCAF4, ATP8B2, EHMT1, HP1BP3, TBL1XR1,
PLCD1, DOK2, MAP3K1, DOCK1, TSGA10, RCAN3, IL12RB1, ARHGAP10, ZIC3, TOP6BL, LAMP3, DOC2A, VGF, ZNF721, TNFRSF14, GUSBP3, DIXDC1, POLR1HASP, TNFSF9, TUBA3C, IFNA17, OR2B6, RNF43, COX6A2, CARF,
NPIPB3, RPL10L, ZKSCAN3, ONECUT1, MATN3, CTNNBIP1, RAB3IL1, GPR21, CNTFR, ZNF747, C19orf73, H4C6, LIME1, PGBD5, INO80D, SERPINI1, TBL1Y, NACA2, FGF13, MTA2, AIRE, C22orf46P, SLC44A1, HPS6, CFAP70,
TARP, HOXC8, RNF122, MICAL1, FBXL7, B3GNT3, BMP10, MAGEA5P, INPP1, ITM2C, CYP20A1, POMT2, MFAP2, ADGRG2, SGCE, CRELD1, MICAL3, XYLT2, TGFBR3, GLDC, MYOZ3

Gene set: Prestwick-664-3613
